# BBIP1

Organism: Homo sapiens
Source: CM4AI KOLF21J CRISPRi Gene Perturbation Atlas, Harmonizome

Up-regulated genes (291):
ZC3H12D, SRL, SIM2, GOLPH3, KCNJ13, PKP2, SACK1E, SFMBT1, IZUMO1, SUMO1, TMEM229A, HCRTR1, NWD2, EIF3D, C2orf78, DUSP15, MOS, ITGA10, FOXP3, ATF7, IRF8, ISLR2, GPR150, ANPEP, CNTF,
SAA4, EPHA5, DHRS2, SLC9A6, IL6, DMRT1, GJB5, LOC124903233, CWC22, H2BC1, DYNLT4, AP5M1, GRIN2C, LGI1, PCDHGB7, CELF6, CIITA, AREG, MSMP, TMPRSS11F, NPIPA9, PMP2, NLRP11, INTS3, MGAM2,
CCIN, ACADL, TCTN3, FITM2, TBC1D3I, PAX8, GLOD5, SPRR2F, TRAM1L1, TYW1, DUSP6, RNF39, UBE2QL1, CASP4, LRRC43, MC1R, CKAP2L, CATSPERQ, PGM5, TLE7, ANKRD30A, YPEL2, KY, BTLA, KLF1,
GRID1, RAG1, EDRF1, OLFML1, KLHL6, GTF2IRD2, ALKBH6, PABPC3, CXCL16, ALPG, KLK5, OIT3, RHOXF2, OR2A25, CHD1L, SNX25, LSG1, OCEL1, AQP10, SNX31, IL1B, PODNL1, IL12RB1, POMC, C6orf118,
CTRC, TFEC, MGARP, ARL14EPL, ERVFRD-1, LRRC61, CAAP1, FANCI, S100Z, GSTP1, C8orf74, UROC1, GSTM3, NPM2, GSTT2B, EXD1, FXYD3, H3C13, MAB21L2, CDKL4, ARHGDIG, NLRP10, ETV2, SPATA18, PTH2,
NIN, ACSM1, CD160, STING1, P2RX2, PRR35, DNAJC5G, NACA2, DNAI1, ITGB1BP2, TREML2, HS3ST3A1, ANKRD20A1, NIM1K, ARMCX5, TGFA, TEX52, HTR3E, PLSCR2, TLE6, UNC5C, HSD17B13, GSC2, FETUB, GDPD5,
KRTAP13-4, CTSF, GSDMA, BLOC1S1, NCAPG, CARNS1, HSF4, TM7SF3, OR11A1, ANKRD61, PCDHB16, TMEM100, SLC5A2, ADAT3, H3-5, LHX5, ODAD1, C2orf66, MAP2K3, VSTM2A, CSNK2A2IP, KEAP1, PRKG1, CLDN9, KCNK16,
TRPV6, UFL1, CD80, SIX2, LOC124900192, OR52N5, IGIP, LTB4R2, GAD1, GABRA4, HBZ, COMP, FHIP1A, GATA2, FAM177B, CD5L, RAB36, ZC3H12C, POLD1, LRRN4, DRC5, FAM81A, BIN2, RBM24, CPHXL,
UBE2D2, ERICH4, SP6, ZBTB1, GFRA3, STARD3, PTH1R, FAM186A, ATP5MC3, SLC36A4, PLCZ1, MTFR1L, AQP3, CDHR5, DUT, SYT15, ID2, DFFB, GRIA2, PPP1R14C, ANKRD37, SPDYE17, TCERG1L, CYP2F1, BATF2,
ALAS2, HLA-G, TMEM64, PHYHIPL, COL6A6, EPN2, UGT1A8, CD2BP2, GLIPR1L2, ACTL8, CLCNKA, FAM240C, CTTNBP2, STAB2, ACOT12, RAD21L1, CA9, SLC9A4, PPP2R1B, DCAF4L1, SLC17A3, CXCR4, CPB1, INSL6, GOLGA8B,
NOTO, ALG2, TUBA3E, ABCA3, IRX5, ARL5A, SAMD11, BCO1, CXorf58, NOS3, OLIG3, NPC1L1, ZFX, C1QL1, PRRG4, PCDHA8, SLC6A20, CD34, TCF21, PGLYRP1, VPS37A, ICAM5, SLC22A8, PGR, CACNG3,
TRPC5OS, SIRT2, NNMT, VTCN1, PKLR, LRRC70, OPRK1, KDM6B, MAGEA12, CLEC14A, ALLC, DLL1, PCDHGA12, MOG, SMIM22, PLEK2
